Gene list: BRD-K97056771_HY-11007_HA1E_24_h_3.33_um
Species: Homo sapiens
Database: Harmonizome dataset LINCS L1000 CMAP Signatures of Differentially Expressed Genes for Small Molecules
Set type: small molecule perturbation
Association: gene-small molecule associations by differential expression of gene following small molecule perturbation
Measurement: gene expression by L1000 assay

Increased expression (31):
- 1060P11.3
- ACSL3 (acyl-CoA synthetase long chain family member 3)
- AKAP12 (A-kinase anchoring protein 12)
- ATP1B1 (ATPase Na+/K+ transporting subunit beta 1)
- CA2 (carbonic anhydrase 2)
- CAV1 (caveolin 1)
- CD9 (CD9 molecule)
- CD99 (CD99 molecule (Xg blood group))
- CEACAM1 (CEA cell adhesion molecule 1)
- CREB1 (cAMP responsive element binding protein 1)
- DKK3 (dickkopf Wnt signaling pathway inhibitor 3)
- EFEMP1 (EGF-like fibulin extracellular matrix protein 1)
- GDF15 (growth differentiation factor 15)
- HSPH1 (heat shock protein family H (Hsp110) member 1)
- ID3 (inhibitor of DNA binding 3)
- ITGA6 (integrin subunit alpha 6)
- KRT7 (keratin 7)
- MFAP5 (microfibril associated protein 5)
- MME (membrane metalloendopeptidase)
- MT1E (metallothionein 1E)
- MT1F (metallothionein 1F)
- MT1M (metallothionein 1M)
- ODC1 (ornithine decarboxylase 1)
- PLA2G2A (phospholipase A2 group IIA)
- PLPP3 (phospholipid phosphatase 3)
- PPIG (peptidylprolyl isomerase G)
- PRKAG2 (protein kinase AMP-activated non-catalytic subunit gamma 2)
- SLC30A1 (solute carrier family 30 member 1)
- SPARCL1 (SPARC like 1)
- STOM (stomatin)
- VDAC1 (voltage dependent anion channel 1)

Decreased expression (50):
- ADAMTS1 (ADAM metallopeptidase with thrombospondin type 1 motif 1)
- ADD3 (adducin 3)
- AKAP7 (A-kinase anchoring protein 7)
- ALDH2 (aldehyde dehydrogenase 2 family member)
- ALDH3A2 (aldehyde dehydrogenase 3 family member A2)
- APOBEC3B (apolipoprotein B mRNA editing enzyme catalytic subunit 3B)
- B4GALT1 (beta-1,4-galactosyltransferase 1)
- BEX1 (brain expressed X-linked 1)
- BTG1 (BTG anti-proliferation factor 1)
- C2CD5 (C2 calcium dependent domain containing 5)
- CHRDL1 (chordin like 1)
- CLU (clusterin)
- CTTN (cortactin)
- CYP4B1 (cytochrome P450 family 4 subfamily B member 1)
- DEFB1 (defensin beta 1)
- DOK4 (docking protein 4)
- DPYSL3 (dihydropyrimidinase like 3)
- EMP2 (epithelial membrane protein 2)
- FLT3 (fms related receptor tyrosine kinase 3)
- FOXN3 (forkhead box N3)
- FZD7 (frizzled class receptor 7)
- GSTA1 (glutathione S-transferase alpha 1)
- GSTM3 (glutathione S-transferase mu 3)
- HMGCS1 (3-hydroxy-3-methylglutaryl-CoA synthase 1)
- HOXA5 (homeobox A5)
- HSPA2 (heat shock protein family A (Hsp70) member 2)
- ID4 (inhibitor of DNA binding 4)
- IRS2 (insulin receptor substrate 2)
- LDOC1 (LDOC1 regulator of NFKB signaling)
- LY75 (lymphocyte antigen 75)
- LYPD1 (LY6/PLAUR domain containing 1)
- LYZ (lysozyme)
- MEIS1 (Meis homeobox 1)
- MS4A3 (membrane spanning 4-domains A3)
- NEFL (neurofilament light chain)
- NTS (neurotensin)
- PCP4 (Purkinje cell protein 4)
- PEG10 (paternally expressed 10)
- PGGHG (protein-glucosylgalactosylhydroxylysine glucosidase)
- PROM1 (prominin 1)
- PSMD4 (proteasome 26S subunit ubiquitin receptor, non-ATPase 4)
- PTN (pleiotrophin)
- RBPMS (RNA binding protein, mRNA processing factor)
- RPL27A (ribosomal protein L27a)
- RPLP2 (ribosomal protein lateral stalk subunit P2)
- RPS11 (ribosomal protein S11)
- TFEC (transcription factor EC)
- TNFAIP3 (TNF alpha induced protein 3)
- TSC2 (TSC complex subunit 2)
- TYRP1 (tyrosinase related protein 1)
